Organism: Homo sapiens
Source: Enrichr library LINCS L1000 Chem Pert
Set type: genes differentially expressed after treatment with a drug or compound
Resource: https://clue.io/

Up-regulated or higher (44):
ADH5, AGRN, AK2, ANGEL2, APOE, ATP6V1E1, BTBD2, CACNG4, CACNG5, CAPN10, CARMIL1, CCKAR, CCND2, CLDN7, CRB1, CRBN, DKFZP434A062, EI24, EIF1AX, EPS15, FAM234B, GULP1, GYG2, HACD3, HEATR1,
HMBS, IFNA2, IGHA1, IL16, ITGB3, KCNA2, KIRREL1, LAP3, NEMP1, NOTCH2, PKP3, PNP, PPP1R3A, RAD50, SNX6, TANK, TNK2, TRIM13, UTP25

Down-regulated or lower (68):
PCM1 ATP2A3 ACOT7 OSGIN1 MYG1 CTSE GRK3 DENR FCER2 EXOSC2 ASIC2 NUSAP1 ACTB MINDY1 PHGDH TMEM97 CD47 NALF2 COG7 BTN3A1 TAOK2 BCAR3 ICAM3 CD33 BAD
ALDOA DAXX CEP112 DDR2 DENND1C CD84 ADAMTS7 ATP2B2 FAM13A LSR PRUNE1 RPN1 GPATCH3 CD3G PPP1R14B OXCT1 CD4 PPIL2 RFX5 TSPAN3 ESRRA CCDC33 CLEC1B CYP2B7P ARHGAP32
CNIH1 CEP131 BCL6 GNPAT ALDOC ATP8B4 EGFR IPO13 DUSP3 HROB SPAG7 CCDC28A MTCL1 CALU FAM163A TXNL4B WASHC4 MYL9

Gene set: CPC014 MCF7 6H-BRD-A20697603-10.0
